Organism: Homo sapiens
Source: Enrichr library LINCS L1000 Chem Pert
Set type: genes differentially expressed after treatment with a drug or compound
Resource: https://clue.io/

Up-regulated or higher (117):
AKAP13, NTRK2, HAVCR1, LPAL2, CYP51A1, NR0B1, RNF34, NEU2, DYRK2, CLEC1B, C1orf35, NBR1, CMPK1, CCKAR, ANKRA2, L1CAM, ARIH1, TAPBPL, MTMR7, DDX31, ZZEF1, LETM1, COCH, KAZALD1, FERMT2,
PDGFRA, EI24, CCNC, NPEPL1, NR3C1, DNM1L, DPF2, NCK1, HSPG2, LSM14A, RRAGA, NR0B2, ERBB3, ZZZ3, RASL12, NR4A2, NPDC1, KCNMA1, ABHD6, CMAS, ATP1B1, MT1G, GRIK1, NQO2, GAPDH,
IL16, INTS9, TBC1D16, LTBP4, POLD4, CCNB1, HUS1, ALDH1A2, VEGFA, HBB, NFIB, ZNF329, ALDOA, CCND2, KRT5, KDM4A, INF2, COPZ1, MAP2K2, VPS26C, ATP2B1, TM4SF1, MTCL1, AGPAT1, RGS17,
CHML, ADRA1A, MARS1, ISG20L2, PTMA, SULT1E1, SGF29, BAHCC1, RBPMS, NCR3, ALOX5AP, XK, CRBN, DKFZP434A062, BIRC3, FBXO9, DTNA, DOCK6, SIGLEC8, WASHC3, SYNRG, ENTREP3, ADCYAP1, RAD50, PTPN21,
PMS2P5, MEIS3P1, CTSE, SPICE1, TBC1D1, PLSCR2, INVS, DLEC1, IFT122, REEP4, QKI, SERPINB13, CCP110, PSORS1C2, MLEC, PPP1R14B, CLCNKB

Down-regulated or lower (37):
ADCY2, ADO, AMZ2, APBB2, ARIH2, ASGR2, ATXN7L1, BIN1, BRCA2, C2, CA14, CASP6, CCPG1, CLN8, CRTAP, CYB5R4, DHRS2, DHTKD1, DOT1L, ELF5, FAM193A, FERMT2, FMO2, FXR1, GNPDA1,
GRN, IKBKE, KIF20A, OPCML, PSMA7, PTGS1, PVRIG, RAB31, RNH1, SCP2, VAT1, ZNF862

Set: CPC006 PL21 6H-a112550.cdx-11.1
